# GSE205556 1 V 0 BEXAROTENE HUMAN

Organism: Homo sapiens
Source: Enrichr library RummaGEO DrugPerturbations 2025
Set type: genes differentially expressed after treatment with a drug or compound
Resource: https://rummageo.com/

Up-regulated or higher (129):
- AFF1 (ALF transcription elongation factor 1)
- AHCYL1 (adenosylhomocysteinase like 1)
- AKR1B1 (aldo-keto reductase family 1 member B)
- ALOX5AP (arachidonate 5-lipoxygenase activating protein)
- ANGPTL4 (angiopoietin like 4)
- ANKRD10 (ankyrin repeat domain 10)
- ANXA10 (annexin A10)
- APBB2 (amyloid beta precursor protein binding family B member 2)
- ARHGAP26 (Rho GTPase activating protein 26)
- ARID1A (AT-rich interaction domain 1A)
- ASAH2B (N-acylsphingosine amidohydrolase 2B)
- ASPA (aspartoacylase)
- B4GALT5 (beta-1,4-galactosyltransferase 5)
- BAZ2B (bromodomain adjacent to zinc finger domain 2B)
- BCL2L11 (BCL2 like 11)
- BNIPL (BCL2 interacting protein like)
- C2CD3 (C2 domain containing 3 centriole elongation regulator)
- CALCRL (calcitonin receptor like receptor)
- CCDC71L (coiled-coil domain containing 71 like)
- CCL2 (C-C motif chemokine ligand 2)
- CCL26 (C-C motif chemokine ligand 26)
- CCN4 (cellular communication network factor 4)
- CD1D (CD1d molecule)
- CD38 (CD38 molecule)
- CDR2 (cerebellar degeneration related protein 2)
- CENPV (centromere protein V)
- CFH (complement factor H)
- CFI (complement factor I)
- CLK4 (CDC like kinase 4)
- CMPK2 (cytidine/uridine monophosphate kinase 2)
- COLEC11 (collectin subfamily member 11)
- CXCL5 (C-X-C motif chemokine ligand 5)
- CYP26A1 (cytochrome P450 family 26 subfamily A member 1)
- CYP26B1 (cytochrome P450 family 26 subfamily B member 1)
- CYP26C1 (cytochrome P450 family 26 subfamily C member 1)
- DGKH (diacylglycerol kinase eta)
- DHRS3 (dehydrogenase/reductase 3)
- DLC1 (DLC1 Rho GTPase activating protein)
- DOCK11 (dedicator of cytokinesis 11)
- EBF4 (EBF transcription factor 4)
- EFCAB13 (EF-hand calcium binding domain 13)
- EGFR (epidermal growth factor receptor)
- EN2 (engrailed homeobox 2)
- ETV1 (ETS variant transcription factor 1)
- FAM167A (family with sequence similarity 167 member A)
- GABRE (gamma-aminobutyric acid type A receptor subunit epsilon)
- GABRQ (gamma-aminobutyric acid type A receptor subunit theta)
- GARRE1 (granule associated Rac and RHOG effector 1)
- GJA1 (gap junction protein alpha 1)
- GLIS3 (GLIS family zinc finger 3)
- HDX (highly divergent homeobox)
- HHAT (hedgehog acyltransferase)
- HIPK2 (homeodomain interacting protein kinase 2)
- HTR6 (5-hydroxytryptamine receptor 6)
- ICAM1 (intercellular adhesion molecule 1)
- ID1 (inhibitor of DNA binding 1)
- IFT81 (intraflagellar transport 81)
- IRF1 (interferon regulatory factor 1)
- ITGA9 (integrin subunit alpha 9)
- ITIH3 (inter-alpha-trypsin inhibitor heavy chain 3)
- ITPRIP (inositol 1,4,5-trisphosphate receptor interacting protein)
- IVL (involucrin)
- KCTD1 (potassium channel tetramerization domain containing 1)
- KLHL24 (kelch like family member 24)
- LONP1 (lon peptidase 1, mitochondrial)
- LXN (latexin)
- MAMDC4 (MAM domain containing 4)
- MED23 (mediator complex subunit 23)
- MEX3B (mex-3 RNA binding family member B)
- MFSD1 (major facilitator superfamily domain containing 1)
- MLF1 (myeloid leukemia factor 1)
- MMP11 (matrix metallopeptidase 11)
- MOV10 (Mov10 RNA helicase)
- MOV10L1 (Mov10 like RNA helicase 1)
- MT1X (metallothionein 1X)
- MYO10 (myosin X)
- MYOZ3 (myozenin 3)
- NEMP2 (nuclear envelope integral membrane protein 2)
- NGFR (nerve growth factor receptor)
- NKX3-1 (NK3 homeobox 1)
- NR2F1 (nuclear receptor subfamily 2 group F member 1)
- NRIP1 (nuclear receptor interacting protein 1)
- PARP14 (poly(ADP-ribose) polymerase family member 14)
- PATJ (PATJ crumbs cell polarity complex component)
- PELI1 (pellino E3 ubiquitin protein ligase 1)
- PGBD2 (piggyBac transposable element derived 2)
- PLN (phospholamban)
- PPP1R12B (protein phosphatase 1 regulatory subunit 12B)
- PRKAG2 (protein kinase AMP-activated non-catalytic subunit gamma 2)
- PRSS16 (serine protease 16)
- PTPRJ (protein tyrosine phosphatase receptor type J)
- RALGAPA2 (Ral GTPase activating protein catalytic subunit alpha 2)
- RARB (retinoic acid receptor beta)
- RARRES1 (retinoic acid receptor responder 1)
- RFX3 (regulatory factor X3)
- RGS2 (regulator of G protein signaling 2)
- RNF207 (ring finger protein 207)
- RSAD2 (radical S-adenosyl methionine domain containing 2)
- SCHIP1 (schwannomin interacting protein 1)
- SKIL (SKI like proto-oncogene)
- SLC16A2 (solute carrier family 16 member 2)
- SLC17A2 (solute carrier family 17 member 2)
- SLC22A14 (solute carrier family 22 member 14)
- SLC4A4 (solute carrier family 4 member 4)
- SMAD3 (SMAD family member 3)
- SNAPC1 (small nuclear RNA activating complex polypeptide 1)
- SPTA1 (spectrin alpha, erythrocytic 1)
- STRA6 (signaling receptor and transporter of retinol STRA6)
- SULF1 (sulfatase 1)
- SUSD2 (sushi domain containing 2)
- TANC1 (tetratricopeptide repeat, ankyrin repeat and coiled-coil containing 1)
- TG (thyroglobulin)
- TLR3 (toll like receptor 3)
- TMEM217B (transmembrane protein 217B)
- TMEM74B (transmembrane protein 74B)
- TMTC2 (transmembrane O-mannosyltransferase targeting cadherins 2)
- TRIM38 (tripartite motif containing 38)
- TRIM56 (tripartite motif containing 56)
- TRIM6-TRIM34 (TRIM6-TRIM34 readthrough)
- TSPAN11 (tetraspanin 11)
- TTBK2 (tau tubulin kinase 2)
- UBR1 (ubiquitin protein ligase E3 component n-recognin 1)
- UPB1 (beta-ureidopropionase 1)
- USP42 (ubiquitin specific peptidase 42)
- VPS13D (vacuolar protein sorting 13 homolog D)
- WNT2B (Wnt family member 2B)
- ZBTB18 (zinc finger and BTB domain containing 18)
- ZNF112 (zinc finger protein 112)
- ZNF609 (zinc finger protein 609)

Down-regulated or lower (220):
ZNF589, PIK3IP1, FXYD5, RAB1B, THY1, NT5E, ACACA, DAG1, ZFAND2B, POP7, CETN2, CCDC85B, ATP6V0E2, PLAC9, CARM1, PAQR4, ABR, SIGMAR1, TMEM151A, EMX2, NUDT1, MTCL1, TUBB, TRERF1, LDLR,
ETF1, LMBR1, SBDS, YBX1, TMSB10, DRAP1, COPZ2, CSNK1A1, FGGY, KLF6, SNX21, SLC29A1, SOD1, NAB2, ARHGDIA, CAPN1, SMARCE1, DAB2, SUN1, PLIN3, S100A6, GPX1, EMP3, BCL7A, CAVIN3,
LSM4, KPNA2, GAS1, FASN, CHMP2A, CAMK2G, MVD, LGALS3, ENOPH1, TFCP2, GABBR2, ADAMTSL5, CENPB, PPP1R18, VIM, EEF2K, HAS2, PMM1, LOXL1, ANGPTL2, H3-3B, CAVIN1, TUBA1C, POLR1A, B3GNT8,
CD68, SCCPDH, NME4, MRPS16, PLCD1, SDHC, EML1, JUND, MRPL15, GNAI2, EHD4, FIBP, CACNB1, AHNAK2, PCBD1, LASP1, GALNT11, ACVR2A, POLD2, ARHGEF10, SREBF2, SH3BGRL3, DUSP14, ARL3, INF2,
DBI, GAMT, EIF4G2, PLEC, INSIG1, NUMBL, MYO1B, CRYL1, RRAS, CSTB, LMNA, PLEKHO2, ATP8B2, RSU1, SAE1, TMEM231, CD248, RALB, C11orf68, TUBB3, CCDC22, EPS8L2, CDCA7L, LSM14B, ETHE1,
TPPP3, NAV3, CITED2, CXXC5, SPDL1, PPP1R7, SP6, RNASEH1, MAPK3, MIF4GD, RHOA, SASH1, CDC25B, ARL2, BMPER, CAPNS1, FBN1, CORO1C, NENF, TUBB4B, SAP18, EHD2, ZEB1, POLR2L, SRC,
EIF4E2, PLP2, MAP2K3, ETFB, CD59, BLOC1S1, ABHD11, VCL, CAMKK1, CNPPD1, AP2B1, ATP5F1B, TYRO3, USP5, CLIC1, CAMK1, TPM3, UBE2F, KAT5, ITPKC, PPIA, GNAS, CYB5R3, S1PR2, PRKAG1,
PEA15, YWHAE, BSG, INSYN1, RHBDF1, PDLIM2, TXNIP, OGDH, DLGAP4, PMVK, TUBG2, ANXA7, ASL, FKBP1A, PKNOX1, PEBP1, RTL8C, MDP1, CD99, PYGB, STUB1, TUBA1A, RAD23B, MAPKAPK3, BRK1,
PPP2R1A, CDC42EP2, FSCN1, SWAP70, MYO1E, MAP3K6, KCNK2, EHBP1, STOML1, PABPC4, FKBP9, CD63, ZBTB47, LGALS1, ZFYVE21, SLC2A4RG, RIPOR1, TFE3, SLC12A3, CALM3

Study: GSE205556
